BRD-K09549677_-666_MCF7_6.0_h_10.0_um
Homo sapiens, Harmonizome dataset LINCS L1000 CMAP Signatures of Differentially Expressed Genes for Small Molecules

Set type: small molecule perturbation
Association: gene-small molecule associations by differential expression of gene following small molecule perturbation
Measurement: gene expression by L1000 assay

Increased expression (55):
HMGCR ASS1 CPB1 MAP7 SQSTM1 SLC2A6 SLC3A2 SORBS2 TIMP1 PLEKHM1 LSS SC5D DHCR7 H2BC8 CCNG2 COMP DDIT4 CD52 CCL18 INSIG1 LDLR NEU1 TSC22D3 MSMO1 VCAN
FGFBP1 SQLE PCK2 SCD ACLY CLIC4 ATF3 KCNJ15 HMGCS1 DHCR24 DUSP4 TRAM1 TIPARP FADS1 THBS2 GPNMB FDFT1 AGTR1 EDEM1 GLS CYP51A1 DDIT3 ASNS FOXO3 MGLL
HBP1 HMOX1 TXNIP TRIB3 ZNF652

Decreased expression (20):
PAEP, FGL2, TOP1, GJA1, RRS1, ID1, SPINK1, MSLN, FAIM, NOP16, SRSF7, S100P, FCGBP, ADAMDEC1, CA2, ID3, SRGN, KLK6, UBE2N, CX3CR1
